# CPC006 LOVO 6H-as605240-10.0

Organism: Homo sapiens
Source: Enrichr library LINCS L1000 Chem Pert
Set type: genes differentially expressed after treatment with a drug or compound
Resource: https://clue.io/

Up-regulated or higher (93):
ABHD2 ABI2 ACO2 ACOX1 ACVRL1 ADD3 ADGRG1 ADK ADRB3 ANKRD12 ARID1A ASCC3 ATP4B B3GALT4 BHMT2 BIN3-IT1 C14orf93 CASKIN2 CASP10 CCL18 CCND2 CD40 CD81 CDC14B CDKN1B
CLN3 CNOT4 CUL5 CYP2D6 CYP3A43 DIMT1 DNAJC16 DNMT3L DST DUT ELAVL4 ELK1 EP300 EPB41L1 ERG28 FAM163A FGA FPGS GAB2 GABRP GINS2 GM2A GRK3 GRK6 GSTZ1
HCG4B HIGD1B HNRNPF HRH3 ICMT IL1R1 ILK KDM3A KRT5 LYRM1 MAB21L1 MAP4K5 NMT1 NOLC1 NR1H2 NRSN2 NRTN OLFML1 OPLAH OXA1L POLD4 PPP1R9A PRRC2C PTPRCAP PYGL
QTRT2 RAB5A RAP2A RETREG2 RFC5 SNAP25 SQOR SUGCT TIMELESS TP53BP1 TRIB3 ZNF783 ZNF821 ZNF83 ZNF862 ZNF91 ZNHIT2 ZWILCH

Down-regulated or lower (114):
FAM149B1 ITGA2B CPNE6 FHL1 IGFALS ITGB5 KIAA0894 ZNF839 FAM153A ALX3 BHLHE40 ATP2B1 CRBN ARHGAP19 CCKAR FKBP1A GUF1 ASAH1 LINC01565 HADHA SH3BP5 NPEPL1 GPATCH1 CENPM IGF2R
ARHGAP22 PSMB1 ARHGEF4 ITCH HTR5A NALF1 GAPDH LMX1B INF2 FBXO9 CCL5 ZNRF4 PPIA TCP10L3 MATCAP2 ZNF10 HOXA10 EHMT1 LMO4 CARMIL1 DPP6 IL13RA1 ARL6IP1 MTCL1 ATP2C1
MRPL19 SLC29A1 CHRNA5 RAB11FIP2 AURKA CROCCP3 NR0B2 PLSCR2 ATN1 DBH TAPBPL ZZZ3 UBE3C ABHD2 GABRQ FBXO7 BAHCC1 NIPSNAP2 PTPRC MAP2K7 NR0B1 RGS10 CA4 PMS2P5 NRAS
SMNDC1 KCNJ12 AMACR REEP4 ING1 KRT10 URI1 HDAC6 YIPF1 KCNJ3 ZZEF1 ACAA2 GRAMD4 BICD2 CPOX CHMP6 TBC1D1 ZNF93 CAD PPP2R5D PRPF18 GABRE H2BC8 KIAA0485 CYLD
TNFRSF25 ITFG2 KCNK5 ABCA5 DDX31 PDE4DIP MTMR7 NRXN2 CDC40 ZRSR2 NCK2 ATP2A3 ALG12 LETM1
